Organism: Homo sapiens
Source: Harmonizome dataset LINCS L1000 CMAP CRISPR Knockout Consensus Signatures
Set type: gene perturbation
Association: gene-gene associations by differential expression of gene A following perturbation of gene B
Measurement: gene expression by L1000 assay

Increased expression (250):
CXCL8, GNAS, TNFSF10, LCN2, LTF, TACSTD2, MAL, FABP7, KLF6, PDZK1IP1, ANXA1, IFI16, SPRR3, ATF3, TGFBR2, EMP1, OPHN1, KRT13, CRYAB, KRT15, SCD5, XIC, C3, SERPINB2, LY6D,
PPP1R15A, ADM, PGGHG, GPC3, CARMIL1, RGCC, HSP90AA1, S100A10, SFRP1, GDI2, S100A9, DEFB1, PI3, SPRR1B, NRN1, SLC2A3, SOX11, CXADR, GYPC, SLPI, NPM1, TARBP1, PITX3, GNA13, CXCL1,
KLK10, TFPI2, ABLIM1, ERAP2, SET, MAFF, S100A7, IL1RN, IL6ST, EYA2, EGR1, LEF1, PMAIP1, WFDC2, TCN1, UCHL1, PRKCQ, IFI44L, IFI44, PEA15, PRNP, ITGA6, PITX1, GABRP, EIF5,
KRT5, ME2, MCL1, HSPA1A, CRK, ZDHHC6, MMP7, BHLHE41, ASNS, TUBB2A, SCEL, CD3D, S100A8, DHRS3, CNTN1, SERPINB1, KRT6A, RCAN1, CYP1A1, ARHGEF6, DSG3, SLC4A1, DIRAS3, KPNA4, DDIT3,
PLAUR, CORO1C, TPM4, FPGS, RGS10, ENO2, PRAME, RBM34, HOXB7, ANXA3, KRT14, IPO7, ZIC1, YIPF5, FHL1, FGF9, IKBKE, KRT16, CCNB1IP1, CAPRIN1, SPRR1A, FCGBP, CD2, CCL20, PSAT1,
NSA2, SAMHD1, FYB1, CITED1, IL2RG, TSPAN1, SPRR2B, CLDN7, GADD45B, PMP2, CTTN, FOSL2, AFF4, DCBLD2, SMAGP, F2RL1, BCAT1, HSP90AB1, RTN4, CCNG1, ZYX, ALOX5AP, ADAM10, LRRN3, IVNS1ABP,
RHCG, AMDHD2, CSRP3, AIM2, MICA, WAC, CS, H2AC6, SRPX2, CCNA2, POLR2D, OGA, SALL1, ELOVL2, ITGB7, MX1, CFI, ITGB3, RRP12, GABRE, HSPD1, CDH3, CDV3, AGPS, SELL,
EIF2S2, AFP, TCTN2, TCL1A, HSPA8, FOSB, MUC16, WLS, ALDH1A1, NOLC1, MAPK14, NMB, EXOC5, NIBAN1, ARHGEF3, AUTS2, SERPINB8, NAPG, ADIPOQ, RAB8B, FMO2, CCT4, ARHGDIB, BCL11B, EDN1,
TAGLN2, RAN, ARPC3, PRKCH, NELL2, GNAQ, BMP7, EIF6, CSTA, UBE2L6, SH3GLB1, ATF6, CSRP2, CEBPG, KLK11, RPL14, HACD3, SLN, FOSL1, PFKP, PLEKHO1, KCTD20, DLST, MGP, HSPA6,
TMEM230, ASXL2, DAXX, CHD7, CTSB, RPP40, CAPG, DYRK4, BPGM, FOXG1, ATP5F1C, AP1S2, SVIL, IFIT3, PRPF18, RIPK2, FERRY3, LAMP3, SGK1, MEIS2, DDX21, NDRG2, TAL1, EIF3M, LBH

Decreased expression (250):
GAPDH DNAJA3 AKR7A2 MAP7 CLU USP7 BAD TNS3 PPP1R3C ADCY9 HMGB3 ADIRF RNASE1 VCAM1 EIF1AY SIDT2 KDM5D NAT1 LPCAT1 FRZB FKBP1B CTNND1 COMP FTH1 NPY1R
DNAJB14 PRKCZ PDGFRL AHR CPS1 AMIGO2 ADO SLC39A14 AQP1 THY1 SLC37A4 DCLK1 TIMP1 BASP1 GSTT1 DSE HPGD ISG15 PHTF2 COL3A1 RAPGEF5 ATP8A1 CBR4 PLEKHM1 TOB1
PHF20 RXRA PLXNB2 RDH14 PDGFD TCFL5 PRPS2 ISYNA1 KIAA0930 TMEM106B RAB8A PDE2A SOCS2 UGT2B17 WASL ACKR3 HAUS3 ERLIN2 TECR RAPGEF2 HIC2 CFH SLC26A2 CDC42EP3 ZNF124
ENPP2 ADGRF5 GSTM3 ERI2 HSD17B2 PIR EFHD1 SDC1 MRTFB RAB40B NEFH CLEC3B IL1R1 GREM1 GCHFR INTS6 TMEM131 TENT4A OSR2 KCNE4 MICAL2 IRS1 CNOT4 S100A4 COQ8A
OLFM1 SCUBE2 CBX1 CCL19 SEMA4C VKORC1 DCXR MRPL12 PPP3CA CHN2 RETREG2 ATMIN TARDBP CDK13 AMH DMXL2 LYRM1 TNKS MLPH RAMP1 AKR1C3 ENPP1 PCGF3 PLA2G7 AKR7A3
PDGFRA PCSK6 ITGAV STK26 PBX3 TMEM14A ATP5MC1 SLC75A1 SYT1 EML3 DNAAF5 HNMT KIAA0232 ENOPH1 MAEA SLC35E2B PLXNC1 CHST1 ATP5ME NSF TXLNA SDF4 SEPHS2 SLC24A3 USP48
SPOCK1 FSCN1 MGRN1 HGSNAT ABCA2 HMGN5 SLC20A1 CCDC92 CHST15 LUC7L3 CPT1A KANK2 AHNAK2 DPF2 HMGN3 DNAJC12 PON2 SEPTIN10 NR2F6 CD36 GLS TMEM165 SIKE1 SYNGR3 YTHDF3
CAMKK2 SQLE COX8A LPAR1 BLTP1 PHACTR2 QPRT CXCL13 PTPRN2 CDIPT MBD1 GOLPH3L KLF10 CPB1 OPN3 PRDX4 TFF3 CPE CDCA4 NINJ2 GGCT ANXA4 TRMT112 UGT2B15 CILP
SLC30A1 DDHD2 GUCY1A1 EFNB2 PCP4 SNAI2 ABCC1 CCL8 CD302 CDK19 TM2D3 PDXDC1 ARB2A RPS4Y1 MYO5C CXCL14 NDUFB7 COL14A1 SCAND1 THOC6 SLC39A8 PIK3C2B CCNG2 MIOS SH3BGRL
DPYSL2 SAC3D1 ENTPD4 DNMT3A PUDP SOCS5 KRT8 LTBP2 EFR3A SNX11 RPA3 ADAM9 PPIP5K2 CENPM CD320 ACO2 FADS1 FASN RAPSN SDC3 HDAC1 E2F8 TST OTUD4 MCOLN1

Gene list: SLFN12L
schlafen family member 12-like.  (NCBI Entrez Gene Database, 100506736)
Link: https://ncbi.nlm.nih.gov/gene/100506736
